# MGS148 Murine psoas and quad calpain3 v ctl PMID Unknown

Organism: Mus musculus
Source: Enrichr library SysMyo Muscle Gene Sets
Set type: genes differentially expressed in disease samples or models against controls
Resource: http://sys-myo.rhcloud.com/

Down-regulated or lower (117):
- Abca4 (ATP-binding cassette, sub-family A member 4)
- Aco2 (aconitase 2, mitochondrial)
- Actn3 (actinin alpha 3)
- Actn4 (actinin alpha 4)
- Adam17 (a disintegrin and metallopeptidase domain 17)
- Adi1 (acireductone dioxygenase 1)
- Ahcyl1 (S-adenosylhomocysteine hydrolase-like 1)
- Alas1 (aminolevulinic acid synthase 1)
- Amotl2 (angiomotin-like 2)
- Arfgap2 (ARF GTPase activating protein 2)
- Asnsd1 (asparagine synthetase domain containing 1)
- Atp6v0d1 (ATPase, H+ transporting, lysosomal V0 subunit D1)
- B4galt5 (UDP-Gal:betaGlcNAc beta 1,4-galactosyltransferase, polypeptide 5)
- Baat (bile acid-Coenzyme A: amino acid N-acyltransferase)
- BC013712
- Bhlhe40 (basic helix-loop-helix family, member e40)
- Ca3 (carbonic anhydrase 3)
- Capn3 (calpain 3)
- Cav1 (caveolin 1, caveolae protein)
- Cbx5 (chromobox 5)
- Ccdc124 (coiled-coil domain containing 124)
- Cdkal1 (CDK5 regulatory subunit associated protein 1-like 1)
- Cdkn1c (cyclin dependent kinase inhibitor 1C)
- Cimap1a (ciliary microtubule associated protein 1A)
- Cldn16 (claudin 16)
- Clybl (citrate lyase beta like)
- Col4a2 (collagen, type IV, alpha 2)
- Cpt1b (carnitine palmitoyltransferase 1b, muscle)
- Crat (carnitine acetyltransferase)
- Cyp1a1 (cytochrome P450, family 1, subfamily a, polypeptide 1)
- Dars1 (aspartyl-tRNA synthetase 1)
- Dbnl (drebrin-like)
- Ddx28 (DEAD box helicase 28)
- Deptor (DEP domain containing MTOR-interacting protein)
- Dipk1a (divergent protein kinase domain 1A)
- Dmtn (dematin actin binding protein)
- Dpp8 (dipeptidylpeptidase 8)
- Eef2 (eukaryotic translation elongation factor 2)
- Eif3c (eukaryotic translation initiation factor 3, subunit C)
- Elob (elongin B)
- Eno1 (enolase 1, alpha non-neuron)
- Eno1b (enolase 1B, retrotransposed)
- Fbp2 (fructose bisphosphatase 2)
- FBXO5SRM
- Fbxo6 (F-box protein 6)
- Fem1a (fem 1 homolog a)
- Fut2 (fucosyltransferase 2)
- Galnt3 (polypeptide N-acetylgalactosaminyltransferase 3)
- Gdf9 (growth differentiation factor 9)
- Ghr (growth hormone receptor)
- Glrx3 (glutaredoxin 3)
- Glud1 (glutamate dehydrogenase 1)
- Gmcl1 (germ cell-less, spermatogenesis associated 1)
- Gpd2 (glycerol phosphate dehydrogenase 2, mitochondrial)
- Gpi1 (glucose-6-phosphate isomerase 1)
- Gprc5b (G protein-coupled receptor, family C, group 5, member B)
- Gprin1 (G protein-regulated inducer of neurite outgrowth 1)
- Gykl1 (glycerol kinase-like 1)
- H2-D1 (histocompatibility 2, D region locus 1)
- Hccs (holocytochrome c synthetase)
- Hcrt (hypocretin)
- Hgh1 (HGH1 cochaparone)
- Hoxd8 (homeobox D8)
- Hsdl2 (hydroxysteroid dehydrogenase like 2)
- Hyal1 (hyaluronoglucosaminidase 1)
- Itprid2 (ITPR interacting domain containing 2)
- Kansl2 (KAT8 regulatory NSL complex subunit 2)
- Kcnk1 (potassium channel, subfamily K, member 1)
- Khdrbs1 (KH domain containing, RNA binding, signal transduction associated 1)
- Krabd3 (KRAB domain containing 3)
- Dld (dihydrolipoamide dehydrogenase)
- Lingo1 (leucine rich repeat and Ig domain containing 1)
- Lonrf3 (LON peptidase N-terminal domain and ring finger 3)
- Lrfn1 (leucine rich repeat and fibronectin type III domain containing 1)
- Ltbp3 (latent transforming growth factor beta binding protein 3)
- Maip1 (matrix AAA peptidase interacting protein 1)
- Map2k1 (mitogen-activated protein kinase kinase 1)
- Mrpl35 (mitochondrial ribosomal protein L35)
- MRPL50PANK1
- Nckap1 (NCK-associated protein 1)
- Ncoa4 (nuclear receptor coactivator 4)
- Ndufa10 (NADH:ubiquinone oxidoreductase subunit A10)
- Ogdh (oxoglutarate (alpha-ketoglutarate) dehydrogenase (lipoamide))
- Ogg1 (8-oxoguanine DNA-glycosylase 1)
- Paics (phosphoribosylaminoimidazole carboxylase, phosphoribosylaminoribosylaminoimidazole, succinocarboxamide synthetase)
- Pfkfb3 (6-phosphofructo-2-kinase/fructose-2,6-biphosphatase 3)
- Pfkl (phosphofructokinase, liver, B-type)
- Pfkp (phosphofructokinase, platelet)
- Pnpla2 (patatin-like phospholipase domain containing 2)
- Ppp2r2d (protein phosphatase 2, regulatory subunit B, delta)
- Ppp2r5d (protein phosphatase 2, regulatory subunit B', delta)
- Prorp (protein only RNase P catalytic subunit)
- Pgf (placental growth factor)
- Rap2c (RAP2C, member of RAS oncogene family)
- Rbl1 (RB transcriptional corepressor like 1)
- Rtn3 (reticulon 3)
- S1pr5 (sphingosine-1-phosphate receptor 5)
- Samm50 (SAMM50 sorting and assembly machinery component)
- Sectm1b (secreted and transmembrane 1B)
- Sgcd (sarcoglycan, delta (dystrophin-associated glycoprotein))
- Sgk1 (serum/glucocorticoid regulated kinase 1)
- Sim2 (single-minded family bHLH transcription factor 2)
- Slc38a4 (solute carrier family 38, member 4)
- Slx4ip (SLX4 interacting protein)
- Smyd2 (SET and MYND domain containing 2)
- Snai3 (snail family zinc finger 3)
- Spata6 (spermatogenesis associated 6)
- Sra1 (steroid receptor RNA activator 1)
- Strn3 (striatin, calmodulin binding protein 3)
- Sypl1 (synaptophysin like 1)
- Tbata (thymus, brain and testes associated)
- Thbs4 (thrombospondin 4)
- Tln2 (talin 2)
- Tmem100 (transmembrane protein 100)
- Ube2j1 (ubiquitin-conjugating enzyme E2J 1)
- Vamp3 (vesicle-associated membrane protein 3)
- Zfp219 (zinc finger protein 219)
